Gene set: MCSF-MDAMB231
Species: Homo sapiens
Database: Enrichr library LINCS L1000 Ligand Perturbations
Set type: genes differentially expressed after treatment with a ligand
Resource: https://clue.io/

Up-regulated or higher (148):
- IQGAP1 (IQ motif containing GTPase activating protein 1)
- FOXG1 (forkhead box G1)
- COX7B (cytochrome c oxidase subunit 7B)
- CD164 (CD164 molecule)
- SMAD6 (SMAD family member 6)
- CYP3A5 (cytochrome P450 family 3 subfamily A member 5)
- L1CAM (L1 cell adhesion molecule)
- FASN (fatty acid synthase)
- LMO3 (LIM domain only 3)
- TMEM259 (transmembrane protein 259)
- RTN2 (reticulon 2)
- ACTR2 (actin related protein 2)
- TGFBR2 (transforming growth factor beta receptor 2)
- LMAN1 (lectin, mannose binding 1)
- BAX (BCL2 associated X, apoptosis regulator)
- RAB11FIP2 (RAB11 family interacting protein 2)
- HPCAL1 (hippocalcin like 1)
- TNNT1 (troponin T1, slow skeletal type)
- NEDD9 (neural precursor cell expressed, developmentally down-regulated 9)
- BHLHE40 (basic helix-loop-helix family member e40)
- SREBF1 (sterol regulatory element binding transcription factor 1)
- BEX3 (brain expressed X-linked 3)
- GHR (growth hormone receptor)
- PAPSS2 (3'-phosphoadenosine 5'-phosphosulfate synthase 2)
- FN1 (fibronectin 1)
- FOLR1 (folate receptor alpha)
- TBC1D9 (TBC1 domain family member 9)
- ELL2 (elongation factor for RNA polymerase II 2)
- IGFBP2 (insulin like growth factor binding protein 2)
- IL32 (interleukin 32)
- TRIM22 (tripartite motif containing 22)
- EMX2 (empty spiracles homeobox 2)
- SH3TC1 (SH3 domain and tetratricopeptide repeats 1)
- MBNL2 (muscleblind like splicing regulator 2)
- ZFP36L2 (ZFP36 like 2 zinc finger CCCH-type)
- UBQLN2 (ubiquilin 2)
- ECM1 (extracellular matrix protein 1)
- SCARB2 (scavenger receptor class B member 2)
- CRYBG1 (crystallin beta-gamma domain containing 1)
- BCL11A (BCL11 transcription factor A)
- SOX4 (SRY-box transcription factor 4)
- CARMIL1 (capping protein regulator and myosin 1 linker 1)
- GNS (glucosamine (N-acetyl)-6-sulfatase)
- SLC7A8 (solute carrier family 7 member 8)
- C6orf62 (chromosome 6 open reading frame 62)
- BLNK (B cell linker)
- AUTS2 (activator of transcription and developmental regulator AUTS2)
- ATP5PD (ATP synthase peripheral stalk subunit d)
- CA2 (carbonic anhydrase 2)
- EDEM1 (ER degradation enhancing alpha-mannosidase like protein 1)
- DLD (dihydrolipoamide dehydrogenase)
- CLIC4 (CLIC family member 4)
- SERF2 (small EDRK-rich factor 2)
- HPD (4-hydroxyphenylpyruvate dioxygenase)
- FBXW11 (F-box and WD repeat domain containing 11)
- SYT1 (synaptotagmin 1)
- CD36 (CD36 molecule (CD36 blood group))
- SLC38A2 (solute carrier family 38 member 2)
- GNAS (GNAS complex locus)
- PTPN12 (protein tyrosine phosphatase non-receptor type 12)
- TNFRSF10B (TNF receptor superfamily member 10b)
- EIF4G1 (eukaryotic translation initiation factor 4 gamma 1)
- ATP13A3 (ATPase 13A3)
- FKBP1A (FKBP prolyl isomerase 1A)
- AREG (amphiregulin)
- FABP4 (fatty acid binding protein 4)
- MME (membrane metalloendopeptidase)
- FHL1 (four and a half LIM domains 1)
- FGFR2 (fibroblast growth factor receptor 2)
- FZD5 (frizzled class receptor 5)
- COPA (coat protein complex I subunit alpha)
- CD24 (CD24 molecule)
- JAG1 (jagged canonical Notch ligand 1)
- PTGER3 (prostaglandin E receptor 3)
- TPD52 (tumor protein D52)
- CES2 (carboxylesterase 2)
- ADA (adenosine deaminase)
- CFD (complement factor D)
- CEMIP (cell migration inducing hyaluronidase 1)
- C7 (complement C7)
- OSMR (oncostatin M receptor)
- VAV3 (vav guanine nucleotide exchange factor 3)
- ADH1B (alcohol dehydrogenase 1B (class I), beta polypeptide)
- GNA13 (G protein subunit alpha 13)
- DNAJA3 (DnaJ heat shock protein family (Hsp40) member A3)
- CD74 (CD74 molecule)
- PCLO (piccolo presynaptic cytomatrix protein)
- MMP1 (matrix metallopeptidase 1)
- ASPH (aspartate beta-hydroxylase)
- MCL1 (MCL1 apoptosis regulator, BCL2 family member)
- LUM (lumican)
- CD46 (CD46 molecule)
- HNMT (histamine N-methyltransferase)
- BEX1 (brain expressed X-linked 1)
- LGALS3BP (galectin 3 binding protein)
- SHB (SH2 domain containing adaptor protein B)
- SUCLG2 (succinate-CoA ligase GDP-forming subunit beta)
- RBP4 (retinol binding protein 4)
- UQCR11 (ubiquinol-cytochrome c reductase, complex III subunit XI)
- LEPR (leptin receptor)
- CEMIP2 (cell migration inducing hyaluronidase 2)
- ANKRD36B (ankyrin repeat domain 36B)
- NOTCH1 (notch receptor 1)
- STX16 (syntaxin 16)
- INSIG1 (insulin induced gene 1)
- ENPP2 (ectonucleotide pyrophosphatase/phosphodiesterase 2)
- ANGPT1 (angiopoietin 1)
- CA12 (carbonic anhydrase 12)
- S100A8 (S100 calcium binding protein A8)
- TRIB3 (tribbles pseudokinase 3)
- SH3BGRL (SH3 domain binding glutamate rich protein like)
- S100A9 (S100 calcium binding protein A9)
- ATP2B4 (ATPase plasma membrane Ca2+ transporting 4)
- PRKAR1A (protein kinase cAMP-dependent type I regulatory subunit alpha)
- HEY1 (hes related family bHLH transcription factor with YRPW motif 1)
- CD52 (CD52 molecule)
- MAT2A (methionine adenosyltransferase 2A)
- SPR (sepiapterin reductase)
- TYRP1 (tyrosinase related protein 1)
- NME4 (NME/NM23 nucleoside diphosphate kinase 4)
- EFEMP1 (EGF-like fibulin extracellular matrix protein 1)
- CXCL14 (C-X-C motif chemokine ligand 14)
- RHOB (ras homolog family member B)
- TAGLN2 (transgelin 2)
- COL3A1 (collagen type III alpha 1 chain)
- HMGCS1 (3-hydroxy-3-methylglutaryl-CoA synthase 1)
- TIMP3 (TIMP metallopeptidase inhibitor 3)
- CREB1 (cAMP responsive element binding protein 1)
- HPGD (15-hydroxyprostaglandin dehydrogenase)
- ACSL1 (acyl-CoA synthetase long chain family member 1)
- SORBS1 (sorbin and SH3 domain containing 1)
- NNMT (nicotinamide N-methyltransferase)
- GOLT1B (golgi transport 1B)
- RHOV (ras homolog family member V)
- SCD (stearoyl-CoA desaturase)
- SCYL2 (SCY1 like pseudokinase 2)
- MARCKS (myristoylated alanine rich protein kinase C substrate)
- AP1S1 (adaptor related protein complex 1 subunit sigma 1)
- KRT23 (keratin 23)
- SELENOP (selenoprotein P)
- IDE (insulin degrading enzyme)
- CSRP1 (cysteine and glycine rich protein 1)
- LTB (lymphotoxin beta)
- BCAT1 (branched chain amino acid transaminase 1)
- KDM5D (lysine demethylase 5D)
- CDC42EP3 (CDC42 effector protein 3)
- RPL36 (ribosomal protein L36)
- CX3CL1 (C-X3-C motif chemokine ligand 1)

Down-regulated or lower (150):
IGLV3-19, RRP12, FTH1, HMGB2, PLOD2, CLDN3, AGR2, IGFBP6, ALCAM, UBR7, PSIP1, CAPN2, ITGA6, PDLIM4, UGT2B28, IGHM, MICAL2, TOMM34, RAD51C, PRKACB, MBP, IGLV2-23, RAB2A, RGS2, SEC63,
NAP1L3, CTNND2, STIMATE, COL14A1, CLGN, UAP1, NRIP1, PFKP, TAX1BP3, COL13A1, INHBA, DSG2, GALNT3, SLC39A8, USP1, S100A2, PPP1R9A, LTF, GTPBP8, DHRS11, CRISP3, CCNA1, LMO2, CHPT1, NEK2,
SLC43A3, MAGEA3, MAP7, CCR2, FGL2, SSPN, KLHDC2, PLXNC1, ZW10, DEPTOR, CAV1, FRZB, CBR3, RASA1, SORD, VRK1, VLDLR, OSR2, ALDOC, NOTCH2, PERP, GALNT12, MALL, LTA4H, TP53BP2,
UBE2E3, PLCL2, GUSBP11, EMP3, SMARCA2, APLP2, PDLIM5, MYBL1, CYP1B1, NFATC3, FOXN3, CTNNAL1, CDC20, CCND2, BHLHE41, GOLGA8A, ZBTB18, RRAGD, PFN2, CYTL1, NAV3, SCGB1D2, XK, TFF3, COBL,
ZNF586, HK2, CCNF, SFRP4, PIP, TMX4, MBNL1, MGP, BAG2, PEG10, HS3ST1, PROM1, GABBR2, ADD3, RTN1, SERPINE2, TMT1A, ZWILCH, HAT1, PIP4K2A, EPCAM, GNG12, AXL, NIBAN1, ATP8A1,
H2BC8, PLAGL1, ZCCHC14, PTTG1, DLK1, GLG1, RBM25, NPC2, ITM2A, CD44, GALC, IGLJ3, AKAP12, CALCA, ISLR, CCNE2, ENPP4, KLF4, AMIGO2, SERPINB9, KTN1, RAB31, GOLM1, TXNIP, TSPAN4
